# Mitomycin C-1.7 mg/kg in Saline-Rat-Bone marrow-5d

Organism: Rattus norvegicus
Source: Enrichr library DrugMatrix
Set type: genes differentially expressed in rat or human cells and tissues after a compound
Resource: https://ntp.niehs.nih.gov/drugmatrix/

Up-regulated or higher (283):
Abhd8 Abtb2 Acaa2 Acbd3 Acsl4 Adam15 Adora3 Adra1d Akap4 Alas2 Aldh1a2 Alpk3 Ampd2 Anapc2 Anxa1 Arhgef3 Arl2bp Arl5a Arrb2 Asic3 Asxl1 Atp5mc3 Atp6ap2 Atraid B3gat1
B3GNT1 B3gnt7 Baat Banf1 Barhl1 Bles03 Bnip3l Bpgm Bud23 C1qa C1qb C1qc C9h2orf69 Ca3 Cad Capn15 Cbln2 Ccng1 Cd320 Cdh1 Ceacam1 Cggbp1 Chrm5 Cish Clybl
Cma1 Cndp1 Cntn4 Cotl1 Coxfa4l3 Cpa3 Cpt1a Creb1 Ctla2a Cxcl12 Cxcl16 Cxhxorf38 Cyp1a1 Cyp2c22 Cyp2f4 Dapk1 Ddx24 Deaf1 Dgat2 Diaph1 Dnajb9 Dnase1l3 Dnpep Dpf1 Dpm2
Dpp7 Drd4 Dusp2 Dusp5 Efnb3 Ehd1 Ehd2 Esam Etnk1 Exoc3l4 Extl3 F3 Faap24 Fabp4 Fbl Fcgrt Fcna Fgfr1-ps1 Fgl2 Fhl1 Flna Fst Fth1 Gda Ghdc
Glmp Glod5 Glul Gmfg Gnb1 Gorasp1 Gpha2 Gpsm3 Gsta2 Gstp1 Gzma Hoxa2 Hrg Hspa8 Hspbp1 Ifngr1 Il10ra Il11ra1 Inhbe Inpp5b Iqgap3 Irf7 Itgb1bp1 Itm2c Jak3
Jkamp Jun Katnbl1 Kcna2 Kti12 Kynu Lage3 Lat Lcn2 Leng9 LOC100125365 LOC100910973 LOC120101643 LOC641523 Lrba Lrrtm1 Map4k3 Marchf9 Mgat3 Mgmt Mgst1 Mkrn1 Mllt6 Mmp2 Mmp9
Mogs Mrps11 Mrps5 Ms4a7 Msrb1 Mta2 Mtus1 Muc17 Ncln Ncoa3 Neu1 Neu2 Nkg7 Nlgn2 Nme2 Nomo1 Nptxr Npy Nr0b1 Nup210 Oas1k Ogfrl1 Or1e35b Orai1 Otud3
Pabir1 Padi3 Papss1 Pdlim1 Pecr Pgam1 Pglyrp1 Pik3cd Pkd2 Pla1a Plac8 Plbd1 Pld2 Pmvk Pola2 Popdc2 Ppp4r3a Prelid1 Prph Prr13 Prr3 Psmd11 Ptpn18 Ptpn6 Ptpn7
Ptprj Rab11fip5 Rai14 Ranbp1 Rassf5 Ripk3 Rmnd5a Rpl23 Rpl6 Rps3a Rrp7a Rsad2 Sars1 Scn4a Sema6b Sema6d Septin1 Septin5 Septin9 Serp1 Serpina3m Serpini2 Setd1a Sh2b1 Shmt2
Skap2 Slc25a33 Slc39a4 Slc3a1 Slc4a1 Slc5a5 Slc6a18 Slc6a8 Slc7a12 Smap2 Smcp Sod2 Spcs3 Spon2 Srrm2 Sstr2 Stat3 Stk10 Stk38 Stx18 Stx1b Sumo3 Sypl1 Tacr1 Tagln2
Tcf7 Tln1 Tmed9 Tmem158 Tmem176a Tmem41a Tmem50a Tnf Tnfrsf11b Tomm22 Tpm2 Triobp Trip12 Trnt1 Tsen34 Ttyh3 Txn1 Txnip Tyrobp Ubl3 Usp2 Usp21 Vamp2 Vamp4 Vdac2
Vps4a Vps51 Vsir Vwf Wdr1 Ybx3 Zfp36l2 Zranb3

Down-regulated or lower (317):
Abcb6, Abhd14b, Acta2, Acyp1, Adam10, Adora1, Adprs, Adra1b, Adra2b, Akt2, Alad, Alox15, Als2cl, Anp32e, Ap2m1, Apeh, Araf, Arf5, Arhgap8, Arl4a, Arl5c, Arpc1b, Asns, Atosb, Atp1b3,
Atp5f1d, Atp5mc2, Atp5mf, Atp5pb, Atp7b, Bach1, Bcas2, Bloc1s2, Bola3, Brd2, Bsdc1, Bsg, Bst1, Btf3, Btg2, C17h6orf62-ps1, Ca2, Cabp7, Calm2, Calm3, Ccna2, Ccne1, Ccni, Ccr5, Cd36,
Cd37, Cd48, Cd74, Cdc25b, Cdca8, Cdk1, Cdkn3, Cdr2, Chrna1, Chst10, Chtopl1, Ciao2a, Clcn1, Clk3, Cmpk1, Cmpk2, Cmtm7, Cnot8, Coa5, Col9a2, Comt, Cpeb4, Creg1, Csrp1, Cxxc5,
Cyb561a3, Cyb5a, Cyp1b1, Ddx39a, Dek, Dhrs1, Dhrs11, Dnajc9, Dusp14, Dut, Dynll1, Eef1b2, Eef1e1, Eef1g, Eif2ak1, Eif2s1, Eif3a, Emb, Emc6, Ewsr1, Ezh1, Fam111a, Fam89b, Fbxw11, Fech,
Fem1b, Gabarap, Gapvd1, Gch1, Gclc, Gclm, Gdi2, Glcci1, Gtf3c1, Gypc, H2ax, H2az2, Hand1, Hdac1, Hemgn, Hipk1, Hk1, Hmbs, Hmces, Hmga2, Hmgb2, Hmox1, Hnrnpa1, Hnrnpf, Hprt1,
Ibsp, Idh3g, Ifit1, Ifrd2, Igfbp5, Ip6k1, Isca1, Jchain, Kat2b, Kcnn4, Kcnt1, Kel, Khk, Kif18b, Kifc1, Pnp, Kmt2b, Lamtor1, Lbr, Lig1, Lig4, Limd2, LOC120102456, LOC366772, LOC498277,
LOC685548, Lyz2, Maf1, Mag, Map2k5, Mcm4, Mcpt1, Mdc1, Memo1, Minpp1, Mki67, Mmgt2, Mmp14, Mpst, Mtor, Musk, Mxd3, Mybl2, Mylk2, Nap1l1, Nbn, Ncaph2, Ndufb10, Nedd8, Nfyc,
Nop10, Nop53, Npm1, Nsa2, Nudt4, Nxt1, Orm1, P2rx7, Pcmtd2, Pcna, Pdia3, Pgap6, Pkib, Pklr, Plcl2, Pnrc2, Pole4, Polr2c, Polr2g, Ppm1a, Ppp1ca, Ppp1cc, Ppp1r9b, Prc1, Prdx1,
Prdx2, Prdx4, Prf1, Prg2, Prkag1, Psma1, Psma4, Psmb3, Psmc2, Psmd4, Pth2r, Ptpa, Pts, Pum1, Pycard, Rab11b, Rabl6, Rack1, Raly, Ramp1, Ran, Rb1, RGD1561181, RGD1564906, Rgr,
Rnaset2, Rnf10, Rnf5, Rpl10, Rpl10a, Rpl12, Rpl29, Rpl32, Rpl35a, Rpl39, Rps10, Rps11, Rps15, Rps17, Rps5, Rps7-ps20, Rpsa, Rraga, Rrm1, RT1-Da, S100a4, S100a9, Selenow, Sephs1, Sert1,
Sertad2, Slc16a1, Slc25a21, Slc25a3, Slc3a2, Slpi, Sltm, Smad5, Smox, Snrpb, Snx3, Sod1, Sparc, Spc24, Srd5a3, Srrm1, Srsf11, Srsf5, Ssna1, Steap3, Stmn1, Stmp1, Stradb, Sub1, Supt16h,
Swi5, Tfdp1, Tfg, Tfrc, Tln2, Tmcc2, Tmem14c, Tmem86a, Tmpo, Tnfsf12, Top1, Tpcn1, Tpm4, Tprg1l, Tpt1, Trak2, Trim28, Trir, Tspan8, Tuba1b, Tubb4b, Tubb5, Ube2b, Ubl4a, Ubqln1,
Ubqln4, Ucp2, Urah, Urod, Use1, Usp32, Usp7, Vapb, Vom2r40, Wbp2, Wdr20, Wdr45, Xpo7, Ypel3, Ypel4, Zbtb7a, Zfand6
